# B9D1

Organism: Homo sapiens
Source: CM4AI KOLF21J CRISPRi Gene Perturbation Atlas, Harmonizome

Up-regulated genes (227):
ACE2, ACTG1, ADGRG3, ADORA3, AKR1C2, ALG10B, AMZ1, ANO1, ARGFX, ARHGEF38, ARL4D, ASCL3, ATP13A5, ATP2B3, AVP, BFSP2, BPIFC, C10orf105, C19orf38, C22orf42, C5orf46, CA4, CACNA1I, CCDC170, CD28,
CD80, CDC34, CDH19, CEBPE, CFAP47, CFI, CGB7, CHAD, CHRNB2, CIMIP7, CKM, CLIC5, CNTNAP4, COL18A1, COXFA4, CRX, CSRP3, CST11, CXCR6, CYP2C18, DBT, DCUN1D1, DEPP1, DHRS9, DPH3,
EDN3, EIF6, ELAVL4, EXOC3L4, F2, F7, FADS6, FAM163A, FAM167A, FAM186A, FBXL8, FLRT3, FOXR1, GABRD, GABRG1, GAD1, GARIN1A, GBA3, GDF10, GFRA2, GPD1, GPR149, GPR171, GRIA2, GSDMC,
GSTT2B, GTF2IRD2, GTSF1L, H2AJ, H3-3A, HCST, HGS, HMGA2, HP, IER5, IFNAR2, IGIP, IL12RB2, IL1B, INAFM2, IRX5, ISOC1, ISX, ITGB2, ITGB3, ITIH2, JAML, JHY, KCNJ16, KLF11,
KLHDC1, KLHL41, KYAT1, LANCL3, LCN1, LITAFD, LOC124903233, LRRC24, LRRC46, LSM14A, LY6G5C, MAGEA2, MAGIX, MAT2B, MAX, MC1R, MESP1, MIP, MLC1, MS4A5, MYADML2, MYBPC3, NACA2, NLRP14, NOX1,
NR1D1, NR3C1, NT5DC4, NUDT1, NUF2, NUGGC, OR2L5, OR52A5, OR52N4, OR5V1, PAX5, PCDHA7, PDIA2, PDLIM1, PEAR1, PEBP1, PER2, PGA5, PHB2, PHOX2A, PIK3R6, PINLYP, PKN3, PLEKHA2, PMP2,
PNPLA1, PPEF2, PRKAG2, PRKAR1A, PRR20G, PRSS57, PRXL2B, PSD4, PTPA, RAD51AP2, RASD1, RELA, RGS16, RGS9BP, RLBP1, RNF103, RNF114, RNF222, RPL13A, RPL39, RS1, S100A2, SETSIP, SHISA4, SLC10A6,
SLC22A10, SLC23A3, SLC39A7, SLC6A13, SLX1B, SMARCA1, SMIM35, SMLR1, SNRPD1, SNRPD2, SPATA9, SPDYE2B, SPG21, SPON2, SRGN, SST, ST13, ST3GAL2, STARD6, SURF4, SVOP, SYTL5, TACR2, TEX46, TLE6,
TLR8, TMCO2, TMEM165, TMEM273, TMPRSS4, TMPRSS7, TMSB15A, TNNI2, TP53, TPBGL, TPCN2, TRIM67, TRPM8, TSGA13, TSPAN16, TTC9, UGT1A8, UNKL, UQCR10, VWA3B, VXN, WDR64, XCL1, ZAR1, ZNF366,
ZNF84, ZPLD1
